# SDHB

Organism: Homo sapiens
Source: Harmonizome dataset CM4AI KOLF21J CRISPRi Gene Perturbation Atlas
Set type: gene perturbation
Association: gene-gene perturbation associations by differential expression of gene A following perturbation of gene B
Measurement: gene expression by RNA-seq

succinate dehydrogenase complex, subunit B, iron sulfur (Ip). Complex II of the respiratory chain, which is specifically involved in the oxidation of succinate, carries electrons from FADH to CoQ. The complex is composed of four nuclear-encoded subunits and is localized in the mitochondrial inner membrane. The iron-sulfur subunit is highly conserved and contains three cysteine-rich clusters which may comprise the iron-sulfur centers of the enzyme. Sporadic and familial mutations in this gene result in paragangliomas and pheochromocytoma, and support a link between mitochondrial dysfunction and tumorigenesis. [provided by RefSeq, Jul 2008] (NCBI Entrez Gene Database, 6390)

Increased expression (219):
CRYGA, CLDN5, LRRC56, DOK2, CR1, GRK7, GOLGA6L4, TRPA1, PTGDR, SH3TC1, GAD1, ASB12, SERPINB8, NTRK1, ACY3, CCDC196, PCDHGB5, UPK3B, MAP1A, CORO6, TMPRSS11E, TM4SF5, HLX, NOD2, RAX,
FAM167A, TSGA13, PPBP, SPINK6, RHOXF2B, SLC5A9, ZNF492, BTN1A1, MTTP, NPIPA8, NAA11, RPE65, HES7, ACOT12, CAPS, HMX3, AIPL1, ITIH6, LGI1, PSCA, SIGLEC9, ASPA, C19orf67, GPR22, TRIM74,
ANKRD34A, CXCL2, ADAMTSL2, NLRP10, HES2, SPATA31G1, SAG, FOXC1, SPATA22, UGT2B7, KCND3, ABCA8, ARL14EPL, OLAH, LEKR1, SPRR2F, CFAP97, SLC67A1, IQCN, ACP4, AKR1C8, TEX55, CHCT1, DERPC, CFAP65,
PCDHGA9, SYT15, FGFBP1, VCX3A, FCER2, THPO, C4orf17, C1orf87, GAPVD1, GABRB2, HHEX, SCARA5, GPR75, NR1I3, SIN3A, SASH3, UTS2, SBSN, CCR3, TMEM41A, KLRF1, TBX3, AWAT1, PDZK1IP1, TMPRSS11F,
GAD2, ERMN, QNG1, CPSF4L, DGCR6, RNASE10, TBC1D10C, HPX, TRADD, SLC11A1, KLHL6, ULK1, EFCAB5, HS3ST6, PMP2, TTBK1, FNDC1, CLIC2, SMKR1, OR56A3, DYDC1, CD53, MAB21L3, MAB21L2, CALY,
ALDH3A1, OTP, CASQ2, CXorf58, TEX29, ZNF831, GOLGA8T, PRSS33, FCRLB, SVOP, TRIM55, TMEFF2, ODF1, ISLR, FBXO48, PHOX2A, KLK3, TTC21B, FOXS1, LANCL3, ZBED6, HOXB1, SLC7A4, FXYD3, ASCL3,
PIK3R6, TMEM52B, GRAPL, LKAAEAR1, APOA1, SLX1A, SLX1B, ICAM2, GPRC5A, DDX4, BATF2, PLA2G4B, OR3A1, RNASE6, CCDC83, PAGE2B, PCDHGA12, KRTAP5-5, SHBG, KLHL9, MATN2, CDKL2, CNOT7, CDK5, CNTNAP3B,
SIK1, C16orf89, PLA2G5, FERMT3, TMEM33, PARP11, SLCO1A2, AASDH, GTF2I, KRTAP5-11, HAL, PCDHGB3, PLCB3, BCAN, DNAJB13, DOC2B, TFEB, RMI2, VSTM2B, CS, CHP2, DLK1, DIO2, ZER1, YPEL1,
KATNIP, GRID2, MPZL3, IRX2, CAPN1, CDH8, TIMELESS, NFKBIA, GTF2H2C, MGAT3, ZNF774, REEP4, BTG2, TRPM4, ZFPM2, COPS3, TSPEAR, RICTOR, CLINT1

Decreased expression (109):
RUNDC3B RAB3A CD86 HNMT SLC16A2 EPSTI1 PSTPIP2 COL12A1 CD82 TFAM ARHGEF6 EXOSC1 ZNF221 SFI1 NKX3-1 TIE1 OPRL1 HES3 EPPIN CHRNG FGD3 MOGAT3 TMPRSS11A ARHGDIG ZBTB42
BCAP29 ALDH1L1 IL1A KLB LYL1 SLA COMMD8 ISL1 TMOD1 FKBP2 GSG1L C16orf78 C11orf42 DUSP13B G0S2 EBF3 SP140L RAI14 VEGFD GRIN1 ZNF70 GFER CDC50A H3C10 EXOSC4
WDR54 OMD ZNF251 UTP6 MAPRE1 PSME4 AEBP1 CPNE1 AIMP1 CFAP210 SLC71A1 AKAP13 RHOXF1 ANKRD13C PCDHAC1 STAG2 MRPL18 ASS1 HAUS5 CDC42EP2 ZNF524 ABI3BP SPATA45 PKMYT1 ZBTB48
OSMR ELAPOR2 UNC5C CSNK1G2 ACSS3 FAM47E MTF1 SPC24 PDGFC MTFR1L NDUFA5 SASS6 PLCG2 RDX IGSF11 CCT6A VDAC1 IFI27L2 CEP131 PROX1 ZNF333 CPM SPG21 UPF2 FAM217B
NIT2 HS1BP3 NRDC ETFA CDC45 EIPR1 TCEAL7 ATP5PB SMAP2
